Organism: Homo sapiens
Source: Harmonizome dataset NIBR DRUG-seq U2OS MoA Box Gene Expression Profiles
Set type: drug perturbation
Association: gene-drug perturbation associations by differential expression of gene following drug perturbation
Measurement: gene expression by RNA-seq

Increased expression (18):
- GPX4 (glutathione peroxidase 4)
- UBC (ubiquitin C)
- RPLP2 (ribosomal protein lateral stalk subunit P2)
- ROMO1 (reactive oxygen species modulator 1)
- LGALS1 (galectin 1)
- THOC6 (THO complex subunit 6)
- SELENOW (selenoprotein W)
- RPSA (ribosomal protein SA)
- BLVRB (biliverdin reductase B)
- FAU (FAU ubiquitin like and ribosomal protein S30 fusion)
- PSMB3 (proteasome 20S subunit beta 3)
- C12orf57 (chromosome 12 open reading frame 57)
- SNU13 (small nuclear ribonucleoprotein 13)
- FAHD2A (fumarylacetoacetate hydrolase domain containing 2A)
- PSMC3 (proteasome 26S subunit, ATPase 3)
- NDUFA3 (NADH:ubiquinone oxidoreductase subunit A3)
- ECI1 (enoyl-CoA delta isomerase 1)
- KRT18 (keratin 18)

Decreased expression (1):
SFTPA2

Gene list: BB-21-XL84_10uM
Dose=10uM, KB-130015, Antithyroid Drugs targeting CHRM2, THRA (Novartis, 9872203)
Link: https://pubchem.ncbi.nlm.nih.gov/compound/9872203
